Organism: Homo sapiens
Source: Harmonizome dataset LINCS L1000 CMAP Signatures of Differentially Expressed Genes for Small Molecules
Set type: small molecule perturbation
Association: gene-small molecule associations by differential expression of gene following small molecule perturbation
Measurement: gene expression by L1000 assay

Increased expression (88):
- 1060P11.3
- ACAT2 (acetyl-CoA acetyltransferase 2)
- AKR7A3 (aldo-keto reductase family 7 member A3)
- ARHGEF40 (Rho guanine nucleotide exchange factor 40)
- BMP7 (bone morphogenetic protein 7)
- CD36 (CD36 molecule (CD36 blood group))
- CLC (Charcot-Leyden crystal galectin)
- COLEC12 (collectin subfamily member 12)
- CPA3 (carboxypeptidase A3)
- CTSK (cathepsin K)
- CX3CR1 (C-X3-C motif chemokine receptor 1)
- CYP51A1 (cytochrome P450 family 51 subfamily A member 1)
- DDIT3 (DNA damage inducible transcript 3)
- DHCR24 (24-dehydrocholesterol reductase)
- DHCR7 (7-dehydrocholesterol reductase)
- EBP (EBP cholestenol delta-isomerase)
- ELOVL6 (ELOVL fatty acid elongase 6)
- EPB41L3 (erythrocyte membrane protein band 4.1 like 3)
- FADS1 (fatty acid desaturase 1)
- FADS2 (fatty acid desaturase 2)
- FASN (fatty acid synthase)
- FBN2 (fibrillin 2)
- FCGBP (Fc gamma binding protein)
- FDFT1 (farnesyl-diphosphate farnesyltransferase 1)
- FDPS (farnesyl diphosphate synthase)
- FOLR1 (folate receptor alpha)
- FTH1 (ferritin heavy chain 1)
- G6PD (glucose-6-phosphate dehydrogenase)
- GALNT12 (polypeptide N-acetylgalactosaminyltransferase 12)
- GLRX (glutaredoxin)
- GNPDA1 (glucosamine-6-phosphate deaminase 1)
- GRN (granulin precursor)
- HHEX (hematopoietically expressed homeobox)
- HMGCR (3-hydroxy-3-methylglutaryl-CoA reductase)
- HMGCS1 (3-hydroxy-3-methylglutaryl-CoA synthase 1)
- HMOX1 (heme oxygenase 1)
- HOMER3 (homer scaffold protein 3)
- HSD17B7 (hydroxysteroid 17-beta dehydrogenase 7)
- IDH1 (isocitrate dehydrogenase (NADP(+)) 1)
- IDI1 (isopentenyl-diphosphate delta isomerase 1)
- INSIG1 (insulin induced gene 1)
- KCNS3 (potassium voltage-gated channel modifier subfamily S member 3)
- KRT19 (keratin 19)
- LDOC1 (LDOC1 regulator of NFKB signaling)
- LPAR6 (lysophosphatidic acid receptor 6)
- LYZ (lysozyme)
- MAF (MAF bZIP transcription factor)
- MAP7 (microtubule associated protein 7)
- MBOAT7 (membrane bound acylglycerophosphatidylinositol O-acyltransferase MBOAT7)
- MMP11 (matrix metallopeptidase 11)
- MNDA (myeloid cell nuclear differentiation antigen)
- MS4A3 (membrane spanning 4-domains A3)
- MSMO1 (methylsterol monooxygenase 1)
- MTMR11 (myotubularin related protein 11)
- NR2F2 (nuclear receptor subfamily 2 group F member 2)
- NSDHL (NAD(P) dependent 3-beta-hydroxysteroid dehydrogenase NSDHL)
- NTS (neurotensin)
- ORAI3 (ORAI calcium release-activated calcium modulator 3)
- PBX1 (PBX homeobox 1)
- PIK3C2B (phosphatidylinositol-4-phosphate 3-kinase catalytic subunit type 2 beta)
- POR (cytochrome p450 oxidoreductase)
- PPARD (peroxisome proliferator activated receptor delta)
- PRKAR2B (protein kinase cAMP-dependent type II regulatory subunit beta)
- PSD3 (pleckstrin and Sec7 domain containing 3)
- PTPRN2 (protein tyrosine phosphatase receptor type N2)
- PYCARD (PYD and CARD domain containing)
- RET (ret proto-oncogene)
- S100A8 (S100 calcium binding protein A8)
- S100A9 (S100 calcium binding protein A9)
- SCD (stearoyl-CoA desaturase)
- SERPINB2 (serpin family B member 2)
- SERPINF1 (serpin family F member 1)
- SFRP1 (secreted frizzled related protein 1)
- SLC2A10 (solute carrier family 2 member 10)
- SOWAHC (sosondowah ankyrin repeat domain family member C)
- SPP1 (secreted phosphoprotein 1)
- SQLE (squalene epoxidase)
- SQSTM1 (sequestosome 1)
- TBX3 (T-box transcription factor 3)
- TCN1 (transcobalamin 1)
- TFAP2A (transcription factor AP-2 alpha)
- TGFBR3 (transforming growth factor beta receptor 3)
- THBS2 (thrombospondin 2)
- TIMP3 (TIMP metallopeptidase inhibitor 3)
- TMEM158 (transmembrane protein 158)
- TMEM97 (transmembrane protein 97)
- VAMP1 (vesicle associated membrane protein 1)
- VAT1 (vesicle amine transport 1)

Decreased expression (64):
HILPDA REEP5 PLAGL1 ARPP19 TPM4 FERMT2 BCL2L1 CDH2 COCH SST GBP1 BID KRAS HACD2 NRN1 ALCAM GRB14 ITGB1BP1 UBE2E3 SYBU JPT1 GOLT1B GGH PSENEN EFEMP1
AP2B1 CCL2 GLS NDRG1 CX3CL1 F2RL1 CYCS TSPAN8 ARL4A TFRC EDN1 LY75 AREG OXTR GTF3A BNIP3 LOX BCAT1 SRI CCNB2 BIRC3 HAPLN1 SERPINE1 TNFAIP3 OGT
PIK3R1 SMYD2 PFKFB3 HPRT1 BZW2 MET ID3 CD47 SPINK1 KLHL7 CALM3 CAV2 AK4 CFLAR

Gene list: BRD-K20742498_RS 39604 hydrochloride_HA1E_24.0_h_10.0_um
